CPC009 PC3 6H-BRD-K51377689-10.0
Homo sapiens, Enrichr library LINCS L1000 Chem Pert

Set type: genes differentially expressed after treatment with a drug or compound
Resource: https://clue.io/

Up-regulated or higher (16):
BAG4, ERGIC3, LOC100170939, ABCA1, METTL4, SYNGR3, ERLIN1, PTK2B, CDHR1, KANSL1L, KCND3, BNC2, SMNDC1, ALDOB, RPAP1, NOC2L

Down-regulated or lower (9):
CLPP ADAR ADRB3 ITGA8 ALMS1 GRM5 TAOK2 GFAP TANC2
